Organism: Homo sapiens
Source: Harmonizome dataset Carcinogenome Chemical Perturbation Carcinogenicity Signatures
Set type: small molecule perturbation
Association: gene-small molecule perturbation associations by differential expression of gene following small molecule perturbation
Measurement: gene expression by L1000 assay

Increased expression (4):
TGFBR2, IKBKE, PSMD10, PLEKHJ1

Decreased expression (13):
- NUP85 (nucleoporin 85)
- KCTD2 (potassium channel tetramerization domain containing 2)
- MRPL58 (mitochondrial ribosomal protein L58)
- LLGL2 (LLGL scribble cell polarity complex component 2)
- MRPS7 (mitochondrial ribosomal protein S7)
- NT5C (5', 3'-nucleotidase, cytosolic)
- GDF15 (growth differentiation factor 15)
- TUBA4A (tubulin alpha 4a)
- SUMO4 (small ubiquitin like modifier 4)
- NHERF1 (NHERF family PDZ scaffold protein 1)
- WBP2 (WW domain binding protein 2)
- TMEM94 (transmembrane protein 94)
- HMG20B (high mobility group 20B)

Set: CRCGN017_MCF10A.TP53.M_24H:N15
phenacetin 10.94 um perturbation at 24 h in MCF10A.TP53.M (Carcinogenome)
